c-Kit-IN-1_SW 900
Homo sapiens, Harmonizome dataset Tahoe Therapeutics Tahoe 100M Perturbation Atlas

c-Kit-IN-1 perturbation in SW 900 cell line (Tahoe Therapeutics)

Set type: drug perturbation
Association: gene-drug perturbation associations by differential expression of gene following drug perturbation
Measurement: gene expression by RNA-seq

Increased expression (100):
- CXCL8 (C-X-C motif chemokine ligand 8)
- KCNMA1 (potassium calcium-activated channel subfamily M alpha 1)
- STC2 (stanniocalcin 2)
- NRG1 (neuregulin 1)
- DCBLD2 (discoidin, CUB and LCCL domain containing 2)
- TRIO (trio Rho guanine nucleotide exchange factor)
- GRB10 (growth factor receptor bound protein 10)
- FAT1 (FAT atypical cadherin 1)
- GBE1 (1,4-alpha-glucan branching enzyme 1)
- HSP90AA1 (heat shock protein 90 alpha family class A member 1)
- HIVEP2 (HIVEP zinc finger 2)
- KCNQ5 (potassium voltage-gated channel subfamily Q member 5)
- HMGA2 (high mobility group AT-hook 2)
- RASAL2 (RAS protein activator like 2)
- MYH9 (myosin heavy chain 9)
- PALM2AKAP2 (PALM2 and AKAP2 fusion)
- ABL2 (ABL proto-oncogene 2, non-receptor tyrosine kinase)
- FN1 (fibronectin 1)
- FLNA (filamin A)
- GPC6 (glypican 6)
- MAP1B (microtubule associated protein 1B)
- SAMD4A (sterile alpha motif domain containing 4A)
- GPATCH2L (G-patch domain containing 2 like)
- SLC5A3 (solute carrier family 5 member 3)
- AEBP2 (AE binding protein 2)
- SLC35F3 (solute carrier family 35 member F3)
- HERC4 (HECT and RLD domain containing E3 ubiquitin protein ligase 4)
- ZSWIM6 (zinc finger SWIM-type containing 6)
- FBXW7 (F-box and WD repeat domain containing 7)
- APBB2 (amyloid beta precursor protein binding family B member 2)
- GPHN (gephyrin)
- DST (dystonin)
- ASPH (aspartate beta-hydroxylase)
- PHLDA1 (pleckstrin homology like domain family A member 1)
- PLEC (plectin)
- TPM3 (tropomyosin 3)
- PLCB1 (phospholipase C beta 1)
- LHFPL2 (LHFPL tetraspan subfamily member 2)
- CREB5 (cAMP responsive element binding protein 5)
- SCFD2 (sec1 family domain containing 2)
- LIMCH1 (LIM and calponin homology domains 1)
- TP53BP2 (tumor protein p53 binding protein 2)
- UBE2E2 (ubiquitin conjugating enzyme E2 E2)
- INTS6 (integrator complex subunit 6)
- RABGEF1 (RAB guanine nucleotide exchange factor 1)
- HSPA8 (heat shock protein family A (Hsp70) member 8)
- MCL1 (MCL1 apoptosis regulator, BCL2 family member)
- LRBA (LPS responsive beige-like anchor protein)
- SEMA4A (semaphorin 4A)
- MGAT5 (alpha-1,6-mannosylglycoprotein 6-beta-N-acetylglucosaminyltransferase)
- TARS1 (threonyl-tRNA synthetase 1)
- FNIP1 (folliculin interacting protein 1)
- ASAP1 (ArfGAP with SH3 domain, ankyrin repeat and PH domain 1)
- PTGS2 (prostaglandin-endoperoxide synthase 2)
- VPS53 (VPS53 subunit of GARP complex)
- SYT1 (synaptotagmin 1)
- CTBP2 (C-terminal binding protein 2)
- FRMD5 (FERM domain containing 5)
- GMDS (GDP-mannose 4,6-dehydratase)
- SND1 (staphylococcal nuclease and tudor domain containing 1)
- ERRFI1 (ERBB receptor feedback inhibitor 1)
- CD109 (CD109 molecule)
- ATP13A3 (ATPase 13A3)
- LRPPRC (leucine rich pentatricopeptide repeat containing)
- TXNRD1 (thioredoxin reductase 1)
- VTI1A (vesicle transport through interaction with t-SNAREs 1A)
- NAV3 (neuron navigator 3)
- ERC1 (ELKS/RAB6-interacting/CAST family member 1)
- VCL (vinculin)
- RPS6KC1 (ribosomal protein S6 kinase C1)
- FMNL2 (formin like 2)
- CORO1C (coronin 1C)
- HSPH1 (heat shock protein family H (Hsp110) member 1)
- ATP2B1 (ATPase plasma membrane Ca2+ transporting 1)
- DYNC1H1 (dynein cytoplasmic 1 heavy chain 1)
- UAP1 (UDP-N-acetylglucosamine pyrophosphorylase 1)
- GARS1 (glycyl-tRNA synthetase 1)
- MACF1 (microtubule actin crosslinking factor 1)
- PDLIM5 (PDZ and LIM domain 5)
- RASEF (RAS and EF-hand domain containing)
- SRRM2 (serine/arginine repetitive matrix 2)
- LRMDA (leucine rich melanocyte differentiation associated)
- RND3 (Rho family GTPase 3)
- GPR39 (G protein-coupled receptor 39)
- AHNAK (AHNAK nucleoprotein)
- CPEB2 (cytoplasmic polyadenylation element binding protein 2)
- AGAP1 (ArfGAP with GTPase domain, ankyrin repeat and PH domain 1)
- TTC28 (tetratricopeptide repeat domain 28)
- HSPA9 (heat shock protein family A (Hsp70) member 9)
- WDR43 (WD repeat domain 43)
- CADM1 (cell adhesion molecule 1)
- NKAIN3 (sodium/potassium transporting ATPase interacting 3)
- EFNA5 (ephrin A5)
- GLS2 (glutaminase 2)
- SFTPA2 (surfactant protein A2)
- HOMER1 (homer scaffold protein 1)
- ADGRA3 (adhesion G protein-coupled receptor A3)
- NBAS (NBAS subunit of NRZ tethering complex)
- ENTPD7 (ectonucleoside triphosphate diphosphohydrolase 7)
- DDX56 (DEAD-box helicase 56)

Decreased expression (100):
GAPDH, MT2A, NAMPT, CYP1B1, PTMA, FTL, HSP90B1, HSPA5, B2M, RPS6, VIM, RICTOR, AHR, TMSB10, HIF1A, RBPJ, HLA-B, NDRG1, TXNIP, RPL26, NEK7, ITGA1, S100A6, TPT1, RPLP1,
FNBP1, OGA, RPS19, GPCPD1, RPS12, TMEM156, RPS27, RPS8, RPS29, GCC2, SQSTM1, IFI27, RPL37A, RB1CC1, RPL9, MIS18BP1, CENPF, ITGA2, RPS27A, RPL11, RBM39, ERO1A, PELO, KMT2E, RPL31,
AKAP9, ARL6IP1, TMSB4X, RPL35A, RPS21, RPL12, RPS23, SMOX, CTNNB1, ARID4B, TFPI, RPS3, TPR, RPL28, EIF1, RPS20, TAX1BP1, PNISR, NAP1L1, RPL19, S100A10, CREBRF, UGCG, ZNF292, NUCKS1,
PKM, MAP3K2, TPI1, TOP2A, CD44, RPL38, RPS5, ELL2, RPL36, RNF145, RPL34, RPS25, RPS16, RPS11, RPS2, FBXO32, MAP4K4, RPLP2, HBP1, SEPTIN7, RPL8, S100A9, RAB2A, ETV1, ASPM
